Gene list: LJP006 MDAMB231 3H-PD-0325901-1.11
Species: Homo sapiens
Database: Enrichr library LINCS L1000 Chem Pert
Set type: genes differentially expressed after treatment with a drug or compound
Resource: https://clue.io/

Up-regulated or higher (35):
- ACKR3 (atypical chemokine receptor 3)
- AEBP1 (AE binding protein 1)
- ARID5B (AT-rich interaction domain 5B)
- ASS1 (argininosuccinate synthase 1)
- BTG1 (BTG anti-proliferation factor 1)
- CDKN1B (cyclin dependent kinase inhibitor 1B)
- CLU (clusterin)
- COL11A1 (collagen type XI alpha 1 chain)
- COMP (cartilage oligomeric matrix protein)
- CTNNA1 (catenin alpha 1)
- CYP1B1 (cytochrome P450 family 1 subfamily B member 1)
- DDIT4 (DNA damage inducible transcript 4)
- FN1 (fibronectin 1)
- GPNMB (glycoprotein nmb)
- GPX4 (glutathione peroxidase 4)
- GREM1 (gremlin 1, DAN family BMP antagonist)
- H1-2 (H1.2 linker histone, cluster member)
- HERPUD1 (homocysteine inducible ER protein with ubiquitin like domain 1)
- IL6R (interleukin 6 receptor)
- KRT13 (keratin 13)
- MFAP5 (microfibril associated protein 5)
- NFKBIA (NFKB inhibitor alpha)
- NUPR1 (nuclear protein 1, transcriptional regulator)
- PENK (proenkephalin)
- PPP3CA (protein phosphatase 3 catalytic subunit alpha)
- PRUNE2 (prune homolog 2 with BCH domain)
- RPL37A (ribosomal protein L37a)
- RRAGD (Ras related GTP binding D)
- SCYL3 (SCY1 like pseudokinase 3)
- SDC2 (syndecan 2)
- SOD2 (superoxide dismutase 2)
- SULF1 (sulfatase 1)
- TFAP2A (transcription factor AP-2 alpha)
- TIMP3 (TIMP metallopeptidase inhibitor 3)
- UBL3 (ubiquitin like 3)

Down-regulated or lower (71):
- MACF1 (microtubule actin crosslinking factor 1)
- SOX11 (SRY-box transcription factor 11)
- SPRY1 (sprouty RTK signaling antagonist 1)
- GARRE1 (granule associated Rac and RHOG effector 1)
- SFRP1 (secreted frizzled related protein 1)
- ITGA6 (integrin subunit alpha 6)
- MARCKS (myristoylated alanine rich protein kinase C substrate)
- PRSS2 (serine protease 2)
- F2RL1 (F2R like trypsin receptor 1)
- CD44 (CD44 molecule (IN blood group))
- MUC5B (mucin 5B, oligomeric mucus/gel-forming)
- ADRB2 (adrenoceptor beta 2)
- PRSS3 (serine protease 3)
- SPRY2 (sprouty RTK signaling antagonist 2)
- CA12 (carbonic anhydrase 12)
- HBEGF (heparin binding EGF like growth factor)
- PMAIP1 (phorbol-12-myristate-13-acetate-induced protein 1)
- TFF3 (trefoil factor 3)
- WT1 (WT1 transcription factor)
- TLR4 (toll like receptor 4)
- CCND1 (cyclin D1)
- TFF1 (trefoil factor 1)
- PRF1 (perforin 1)
- ENC1 (ectodermal-neural cortex 1)
- EIF1AY (eukaryotic translation initiation factor 1A Y-linked)
- KDM5D (lysine demethylase 5D)
- PHLDA2 (pleckstrin homology like domain family A member 2)
- QSOX1 (quiescin sulfhydryl oxidase 1)
- RPS4Y1 (ribosomal protein S4 Y-linked 1)
- PTGS2 (prostaglandin-endoperoxide synthase 2)
- STC1 (stanniocalcin 1)
- PLAUR (plasminogen activator, urokinase receptor)
- ETV1 (ETS variant transcription factor 1)
- PLAT (plasminogen activator, tissue type)
- MAP1B (microtubule associated protein 1B)
- AMIGO2 (adhesion molecule with Ig like domain 2)
- TM4SF1 (transmembrane 4 L six family member 1)
- TBX2 (T-box transcription factor 2)
- ZEB1 (zinc finger E-box binding homeobox 1)
- FJX1 (four-jointed box kinase 1)
- DUSP4 (dual specificity phosphatase 4)
- NR2F1 (nuclear receptor subfamily 2 group F member 1)
- IGF2BP3 (insulin like growth factor 2 mRNA binding protein 3)
- CX3CR1 (C-X3-C motif chemokine receptor 1)
- STX1A (syntaxin 1A)
- MALL (mal, T cell differentiation protein like)
- NES (nestin)
- F3 (coagulation factor III, tissue factor)
- AREG (amphiregulin)
- SPRY4 (sprouty RTK signaling antagonist 4)
- DDX3Y (DEAD-box helicase 3 Y-linked)
- COL13A1 (collagen type XIII alpha 1 chain)
- SRPX (sushi repeat containing protein X-linked)
- PODXL (podocalyxin like)
- EGR3 (early growth response 3)
- ARHGEF2 (Rho/Rac guanine nucleotide exchange factor 2)
- FOSL1 (FOS like 1, AP-1 transcription factor subunit)
- SHB (SH2 domain containing adaptor protein B)
- LEF1 (lymphoid enhancer binding factor 1)
- PHLDA1 (pleckstrin homology like domain family A member 1)
- ITPRID2 (ITPR interacting domain containing 2)
- JUN (Jun proto-oncogene, AP-1 transcription factor subunit)
- DUSP6 (dual specificity phosphatase 6)
- CA1 (carbonic anhydrase 1)
- NR4A2 (nuclear receptor subfamily 4 group A member 2)
- MYC (MYC proto-oncogene, bHLH transcription factor)
- IER3 (immediate early response 3)
- ETV5 (ETS variant transcription factor 5)
- LGALS3BP (galectin 3 binding protein)
- SOX9 (SRY-box transcription factor 9)
- SERPINA1 (serpin family A member 1)
